Organism: Mus musculus
Source: Enrichr library RNAseq Automatic GEO Signatures Mouse
Set type: genes differentially expressed between conditions of a GEO RNA-seq study

Up-regulated or higher (250):
4930524B15Rik, Ccr10, Acot1, Acta1, Adad2, Adamtsl2, Adgrg1, Aldh3b2, Amn, Apoc1, Apoe, Arhgap15, Arhgap27, Arpc5, As3mt, Avp, Baiap3, BC024139, BC034090, BC049352, Best1, Bex1, Bok, Bricd5, C1qtnf4,
C4b, Ca3, Cacna2d4, Cacng6, Calr, Caly, Cartpt, Castor1, Castor2, Casz1, Cavin3, Cbarp, Cbr1, Ccnd1, Ccnq, Cd200, Cd6, Celf4, Celf6, Cep19, Cfap54, Cib2, Cldn3, Clu, Crlf1,
Crybb1, Cst3, Ctsz, Cxcl14, Cybrd1, Cyct, D1Pas1, Ddx4, Diaph1, Dmrtb1, Dnah1, Doc2a, Drc5, Dusp6, Ehbp1l1, Eid2b, Endou, Entpd2, Nbl1, Espn, Fabp3, Fads2, Fbxw15, Fbxw23, Fcrl2,
Fndc9, Fstl5, Fxyd6, Gaa, Gabrq, Gja1, Glt8d2, Gm2541, Gm34583, Gng3, Gpx3, Grb10, Gstm1, Gstm5, Hexim1, Hexim2, Hjv, Hrk, Hsf4, Hspa1a, Hspa1b, Hspa2, Hspa5, Ift122, Igfbp4,
Il12rb1, Il34, Islr2, Itprid1, Jak2, Jsrp1, Kcne5, Klk10, Krt1, Krt9, Ldha, Lefty2, Lhx2, Lims2, Lpo, Lrrn4, Ltbr, Ly6g6e, Ly6h, Maob, Gck, Marcks, Marcksl1, Marveld1, Matn2,
Medag, Megf6, Minar2, Mmd2, Moxd1, Mpl, Msra, Mt3, Mtfp1, Myh7, Myl4, Myo18b, Ndufa12-ps, Nhlrc4, Nkpd1, Nnat, Nol3, Nr4a3, Nrsn2, Obscn, Olfml3, Mia, P3h4, P4ha1, Pacrg,
Pafah2, Parvb, Pcbd1, Pcdhga3, Pdgfra, Pdia3, Pdia4, Peg10, Pgam2, Pgrmc1, Phyh, Pi16, Pla2g4b, Plaat1, Plcxd1, Ccn3, Pnck, Pnma3, Pnma8a, Pnma8b, Pnmt, Potefam3e, Prdm16, Prdx6, Prr36,
Prxl2a, Pter, Pth1r, Ptms, Rab26, Rab3b, Rasip1, Rhbdl1, Rhob, Rilpl1, Rin2, Rlbp1, Rnase4, Rnf113a2, Rnf17, Rnf39, Rpl10-ps3, Rprml, Rps27rt, Rps4l, Rtl8c, Rxra, S100a6, S1pr1, Samd11,
Scarf2, Schip1, Scn5a, Scnn1a, Sfxn1, Siae, Siglech, Slc7a4, Slco2b1, Smim1, Smoc1, Sstr3, Stk31, Stra6, Styxl2, Sycp3, Syt17, Syt5, Taf9b, Tcap, Tceal3, Tcfl5, Tdg-ps, Tdg-ps2, Tekt2,
Tex14, Tfr2, Thbs4, Timcc, Tmem176a, Tmem176b, Tmem191, Tnxb, Trim71, Tspyl3, Ttc22, Tubg2, Ucp2, Usp11, Vill, Wdr6, Ypel1, Zar1, Zbtb16, Zfp532, Zfp648, Zfta, Zhx2, Zmynd8, Zranb3

Down-regulated or lower (250):
5031410I06Rik, Abcc8, Abhd18, AC152063.15, Acad9, Adam11, Adam12, Adam23, Ago4, Aldh1l2, Alox8, Amigo3, Amy1, Ankzf1, Arnt, Atf7, Atp11b, Bmp1, Bora, C2cd5, C920009B18Rik, Cables2, Caprin2, Ccdc39, Ccnt2,
Cd300a, Cdc25b, Cds1, Celsr3, Cep164, Cep295, Cfap46, Cfap74, Chmp4c, Chuk, Clcn1, Col15a1, Col5a1, Coro6, Cpa6, Cplane1, Cpne9, Cspp1, Ctf2, Ctnnal1, Cyp2j12, D630044L22Rik, Dcp1b, Dennd4b, Dennd6b,
Dguok, Diablo, Dip2a, Dot1l, Dusp11, Dynlt1c, E030030I06Rik, Efhd1, Elovl7, Erdr1x, Faap100, Fam193b, Fam76b, Fcsk, Fgd6, Flna, Flvcr1, Foxn2, Foxn3, Fubp1, Fus, Gabpb2, Gask1b, Gatm, Gin1,
Glt8d1, Gm10233, Gm10277, Gm10600, Gm10780, Gm14391, Gm2011, Gm21244, GM21833, GM21962, Gm37515, Gm42718, Gm42785, Gm43540, Gm44715, Gm45038, Gm4631, Gm5859, Gm7816, Gpatch8, Hacd1, Hapln4, Hdac7, Hells, Helq,
Hexd, Hnrnpdl, Igsf6, Igsf9b, Il33, Inha, Ino80, Ints10, Ints6l, Iws1, Kcnt1, Krabd3, Lekr1, Leng8, Lrrc45, Lrrcc1, Lss, Luc7l2, Lum, Mamstr, Man2c1, Map4k2, Mapk7, Mbd6, Mdm4,
Mdn1, Metap1d, Mettl17, Mettl28, Atr, Mmp12, Mphosph9, Ms4a6d, Mtx3, Myo19, Myo7a, Myo9b, Neto2, Nfat5, Nktr, Nopchap1, Nrbp2, Nsmaf, Nvl, Odf2, Onecut2, Or2y7, Osbpl6, Pabpn1, Paxbp1,
Pcdhb22, Pdss1, Phf20l1, Phka2, Pik3c2b, Plec, Plp1, Plxdc1, Pnisr, Pnpla3, Pofut1, Potefam3b, Prpf39, Ptpn2, Rbm33, Rbm5, Rbmx, Rccd1, Rcor3, Robo3, Rps6kb2, Rreb1, Rtel1, Rttn, Ryr3,
Sacs, Sbk3, Scn1a, Scn4b, Setd1a, Setd4, Sfi1, Sfswap, Skint8, Slc20a1, Slc22a15, Snapc4, Snhg11, Son, Spaca6, Speer4a2, Speer4b, Sptbn4, Srrm2, Stard4, Stard9, Stil, Strada, Strbp, Stxbp2,
Tardbp, Tbc1d8, Tdg, Tet2, Tfrc, Tgfbr3l, Tia1, Tincr, Tle2, Tmem240, Tmem25, Tmem72, Tmem80, Traf3ip2, Traf5, Trf, Triml1, Tspan2, Tspoap1, Ttc14, Ubn2, Unc5b, Uqcc6, Usp16, Usp36,
Usp40, Usp48, Uvssa, Vmn1r58, Vmn2r84, Vwa5b2, Wnk1, Wsb1, Zbed6, Zbtb37, Zc3h7a, Zcchc7, Zcwpw1, Zdhhc21, Zfhx2, Zfp26, Zfp433, Zfp445, Zfp512b, Zfp950, Zfyve28, Zkscan2, Zkscan3, Zranb2, Zyx

Set: Kdm5C Deficient Brains Mice GSE84492 1
Study: GSE84492
